Set: CPC019 A549 24H-BRD-K24861700-10.0
Species: Homo sapiens
Database: Enrichr library LINCS L1000 Chem Pert
Set type: genes differentially expressed after treatment with a drug or compound
Resource: https://clue.io/

Up-regulated or higher (71):
- ABR (ABR activator of RhoGEF and GTPase)
- AGL (amylo-alpha-1,6-glucosidase and 4-alpha-glucanotransferase)
- ALDH18A1 (aldehyde dehydrogenase 18 family member A1)
- AOX1 (aldehyde oxidase 1)
- APLNR (apelin receptor)
- APMAP (adipocyte plasma membrane associated protein)
- ARHGAP35 (Rho GTPase activating protein 35)
- ATG9A (autophagy related 9A)
- ATP1B1 (ATPase Na+/K+ transporting subunit beta 1)
- ATP2B1 (ATPase plasma membrane Ca2+ transporting 1)
- ATP5F1D (ATP synthase F1 subunit delta)
- BMAL1 (basic helix-loop-helix ARNT like 1)
- CAPG (capping actin protein, gelsolin like)
- CCDC92 (coiled-coil domain containing 92)
- CCHCR1 (coiled-coil alpha-helical rod protein 1)
- CCL5 (C-C motif chemokine ligand 5)
- CDC14B (cell division cycle 14B)
- CDH3 (cadherin 3)
- CGA (glycoprotein hormones, alpha polypeptide)
- CNOT6 (CCR4-NOT transcription complex subunit 6)
- COPS7B (COP9 signalosome subunit 7B)
- COPS8 (COP9 signalosome subunit 8)
- CREB3L1 (cAMP responsive element binding protein 3 like 1)
- CRYGB (crystallin gamma B)
- CYP4A11 (cytochrome P450 family 4 subfamily A member 11)
- DLEC1 (DLEC1 cilia and flagella associated protein)
- DRD1 (dopamine receptor D1)
- EDA2R (ectodysplasin A2 receptor)
- ENDOU (endonuclease, poly(U) specific)
- ENPP1 (ectonucleotide pyrophosphatase/phosphodiesterase 1)
- EPHA3 (EPH receptor A3)
- GAR1 (GAR1 ribonucleoprotein)
- GCLC (glutamate-cysteine ligase catalytic subunit)
- GJB3 (gap junction protein beta 3)
- HDGFL3 (HDGF like 3)
- HLA-DRA (major histocompatibility complex, class II, DR alpha)
- HMOX1 (heme oxygenase 1)
- HS2ST1 (heparan sulfate 2-O-sulfotransferase 1)
- HTR5A (5-hydroxytryptamine receptor 5A)
- HUNK (hormonally up-regulated Neu-associated kinase)
- IL17RC (interleukin 17 receptor C)
- INO80B (INO80 complex subunit B)
- INPP1 (inositol polyphosphate-1-phosphatase)
- ITGA8 (integrin subunit alpha 8)
- KCNA3 (potassium voltage-gated channel subfamily A member 3)
- LHCGR (luteinizing hormone/choriogonadotropin receptor)
- MRPS16 (mitochondrial ribosomal protein S16)
- MSX1 (msh homeobox 1)
- MTCL1 (microtubule crosslinking factor 1)
- NPEPL1 (aminopeptidase like 1)
- NR4A2 (nuclear receptor subfamily 4 group A member 2)
- OSBPL7 (oxysterol binding protein like 7)
- PCK2 (phosphoenolpyruvate carboxykinase 2, mitochondrial)
- PKLR (pyruvate kinase L/R)
- PLXNA1 (plexin A1)
- PRDM4 (PR/SET domain 4)
- PSG1 (pregnancy specific beta-1-glycoprotein 1)
- PSMB5 (proteasome 20S subunit beta 5)
- PTMA (prothymosin alpha)
- RAB4A (RAB4A, member RAS oncogene family)
- RFPL2 (ret finger protein like 2)
- RGS5 (regulator of G protein signaling 5)
- RPA1 (replication protein A1)
- RPL18 (ribosomal protein L18)
- RREB1 (ras responsive element binding protein 1)
- SOX11 (SRY-box transcription factor 11)
- SSTR3 (somatostatin receptor 3)
- TADA3 (transcriptional adaptor 3)
- TMEM230 (transmembrane protein 230)
- WNT7A (Wnt family member 7A)
- WSB2 (WD repeat and SOCS box containing 2)

Down-regulated or lower (37):
AAGAB, ACRV1, ADAM18, ANGPT2, ANK2, APOOL, ARHGAP32, ARHGAP35, ATF4, ATP6V1E1, BABAM2, BBX, BCL7A, C11orf71, C5, CACNG4, CDK7, CIAO1, CPSF6, CRB1, CTDSP1, DEXI, DNAJC9, DR1, EBNA1BP2,
EHD2, EPB41L1, FGFR2, GGA2, GM2A, GPATCH8, GREM1, HHEX, IFRD1, IFT81, MAP3K4, PRCP
